# CPC006 H1299 6H-tg101348-11.1000003815

Organism: Homo sapiens
Source: Enrichr library LINCS L1000 Chem Pert
Set type: genes differentially expressed after treatment with a drug or compound
Resource: https://clue.io/

Up-regulated or higher (119):
PTMA, ZNF329, DTL, NRXN3, CROCCP3, PATJ, COX7C, HAVCR1, CAPN10, JMJD7, ZWINT, ETF1, PPIA, TM4SF1, ZNF783, EI24, CDH3, DLEC1, FAH, FOXC2, HSPG2, DCAF11, NFIB, ENTREP3, FKBP14,
RENBP, COPS7B, TMEM230, KCNMA1, NPAS2, ITGA8, ZNHIT6, CCL18, NOTCH1, HMOX1, ZNHIT2, ENPP1, ELOVL6, ADRA1A, ARID4B, ERLIN1, ACAA2, COCH, EPOR, CPD, CALU, FBXO9, NR0B2, IL16, PLCE1,
LOC145678, KAT8, XPO7, MIS18A, IFNGR1, ADH5, ZSWIM1, WASHC3, OXA1L, IGFALS, LOX, ZNF79, FAM234B, INHBE, LILRB3, APOE, KIF22, ALOX5AP, MARS1, HUNK, C2CD5, CXCR4, CPA2, TANC2, ENDOU,
TALDO1, ZWILCH, KCNK5, HLA-DRA, MAPRE3, CLTA, IGF1R, ATP6V0A2, GRID2, LMF2, KAZN, TAF6, IL6ST, UBR7, SYNRG, SLC27A3, CLU, ZSCAN5A, PPFIBP2, CIZ1, ZNHIT3, GABPB1, GRIK1, KAT6B, NPTN,
DTNA, NPAS1, COPS8, CAPG, CSNK1E, SHTN1, INPP5D, PLPBP, CDC14B, PPP1CA, CALCRL, PRKCI, NOX4, PNP, IFNAR1, HUS1, CCND2, PSORS1C2, KCNQ2

Down-regulated or lower (72):
- ABCA2 (ATP binding cassette subfamily A member 2)
- ACSBG1 (acyl-CoA synthetase bubblegum family member 1)
- ADGRB3 (adhesion G protein-coupled receptor B3)
- AIMP2 (aminoacyl tRNA synthetase complex interacting multifunctional protein 2)
- ARAP2 (ArfGAP with RhoGAP domain, ankyrin repeat and PH domain 2)
- ARF1 (ARF GTPase 1)
- ARHGAP25 (Rho GTPase activating protein 25)
- ARRB2 (arrestin beta 2)
- ATF7IP (activating transcription factor 7 interacting protein)
- AURKA (aurora kinase A)
- BABAM2 (BRISC and BRCA1 A complex member 2)
- BACE2 (beta-secretase 2)
- BBIP1 (BBSome interacting protein 1)
- BCAN (brevican)
- BCR (BCR activator of RhoGEF and GTPase)
- BLK (BLK proto-oncogene, Src family tyrosine kinase)
- CAB39 (calcium binding protein 39)
- CACNA1I (calcium voltage-gated channel subunit alpha1 I)
- CCL5 (C-C motif chemokine ligand 5)
- CDC42 (cell division cycle 42)
- CDK10 (cyclin dependent kinase 10)
- CDK6 (cyclin dependent kinase 6)
- CDSN (corneodesmosin)
- CEACAM5 (CEA cell adhesion molecule 5)
- CENPM (centromere protein M)
- CHD3 (chromodomain helicase DNA binding protein 3)
- CIB2 (calcium and integrin binding family member 2)
- CRISP3 (cysteine rich secretory protein 3)
- CRK (CRK proto-oncogene, adaptor protein)
- DEPDC5 (DEP domain containing 5, GATOR1 subcomplex subunit)
- DNAJC9 (DnaJ heat shock protein family (Hsp40) member C9)
- DSP (desmoplakin)
- DYNC2LI1 (dynein cytoplasmic 2 light intermediate chain 1)
- EED (embryonic ectoderm development)
- EHMT1 (euchromatic histone lysine methyltransferase 1)
- EIF4E2 (eukaryotic translation initiation factor 4E family member 2)
- ELK4 (ETS transcription factor ELK4)
- ESRRA (estrogen related receptor alpha)
- ETHE1 (ETHE1 persulfide dioxygenase)
- EVA1B (eva-1 homolog B)
- FAM13A (family with sequence similarity 13 member A)
- FKBP4 (FKBP prolyl isomerase 4)
- GABRR2 (gamma-aminobutyric acid type A receptor subunit rho2)
- GATA3 (GATA binding protein 3)
- GNAI2 (G protein subunit alpha i2)
- HLA-DRA (major histocompatibility complex, class II, DR alpha)
- IKBKE (inhibitor of nuclear factor kappa B kinase subunit epsilon)
- MAPKBP1 (mitogen-activated protein kinase binding protein 1)
- MRPL19 (mitochondrial ribosomal protein L19)
- NTRK2 (neurotrophic receptor tyrosine kinase 2)
- NUS1P3 (NUS1 pseudogene 3)
- PGRMC1 (progesterone receptor membrane component 1)
- PLXNA1 (plexin A1)
- PTGDR2 (prostaglandin D2 receptor 2)
- RECK (reversion inducing cysteine rich protein with kazal motifs)
- RFX5 (regulatory factor X5)
- RPL39L (ribosomal protein L39 like)
- RPP38 (ribonuclease P/MRP subunit p38)
- SEC61A2 (SEC61 translocon subunit alpha 2)
- SH3BP5 (SH3 domain binding protein 5)
- SHB (SH2 domain containing adaptor protein B)
- SIKE1 (suppressor of IKBKE 1)
- SLC22A1 (solute carrier family 22 member 1)
- SNTB2 (syntrophin beta 2)
- SSTR3 (somatostatin receptor 3)
- STAT5B (signal transducer and activator of transcription 5B)
- TBPL1 (TATA-box binding protein like 1)
- TNFRSF4 (TNF receptor superfamily member 4)
- YJU2 (YJU2 splicing factor homolog)
- ZNF821 (zinc finger protein 821)
- ZNF83 (zinc finger protein 83)
- ZNF862 (zinc finger protein 862)
